Gene list: Genes Down-Regulated In Expression In Quadriceps Muscle Of HSALR 20B Myotonic Dystrophy Mice (MOE430A Array) GSE14691
Species: Homo sapiens
Database: Enrichr library HDSigDB Human 2021
Study: GSE14691
Set type: gene signatures collected for Huntington's disease research
Resource: https://www.hdinhd.org/

Genes (677):
CAV2, PPP3R1, IGFBP4, NKAIN1, AK4, LIMS2, KCMF1, GBP4, NLK, VAMP1, CHAC1, TST, EPN2, EIF4E2, TCF15, LGALS9B, ELOC, SRA1, PKP4, TCF25, TMED5, ST3GAL2, RALA, RHOBTB2, GH1,
ADM, ATP8A1, NR2F1, CHAD, STXBP4, SLC25A30, HNRNPA2B1, GPR137B, LEPROTL1, PSMC6, PDS5A, MTSS1, RHOJ, ZFAND3, FBLN1, NPR2, DLAT, AK4P3, RAD21, ENG, APOE, TPSB2, ACAD11, BRAP, IGF1,
TM4SF1, PDXP, GLCE, STEEP1, CAD, PNP, GSPT1, TAGLN, SLC25A42, REEP5, LMO4, ENOX2, USP9X, ERCC6L2, SYNRG, ACTR10, SLC38A4, CLCN1, RBP7, KITLG, AMOT, TIAM1, CCDC50, ODC1, CAB39L,
ALDH9A1, GRB10, IL1R1, SMOC2, SMAD2, PPP1R1A, COL4A5, RBPMS, CTSB, SMOX, UBE2D3, ATP6V1A, RHBDD1, SERF1B, NABP1, AFTPH, GHR, USP9Y, CHPT1, CIDEC, GBP7, EVC, ROBO4, APLP2, GBP1,
GMFB, CSTF2, NTRK2, TPSAB1, AGTPBP1, LMBRD1, MIB1, GSR, MEF2A, RASGRP2, AQP7P3, CXCL14, RPE, LGALS9, IGHM, ADHFE1, CLU, PRELP, NUDT6, PARP16, SPARC, HSD17B12, LAMB1, PLIN4, GGTA1,
PIK3R1, SOD2, ORC3, SLC15A4, UHMK1, SERINC3, ABHD17C, AQP7, LPL, PLEKHB2, CREBBP, CD274, FGL2, USP14, RAMP2, MED20, GNPNAT1, CELF2, MTARC2, SMC6, HOMER1, ORMDL1, TINAGL1, VPS37A, CCND2,
LAPTM4B, RPEL1, ANKRD44, TARDBP, CDH5, CSH1, SH3BGRL, NR2F2, EIF2S2, ARSA, MECR, USP45, NR3C1, TMEM109, DNAJC14, DOCK9, FBXW5, ATMIN, YY1, TPP1, MBP, UBL4A, CDKN1B, CHST15, CROT,
SLC35A5, TIMP3, ACTN4, ARHGAP5, OGFRL1, GREM2, PRKCD, ME1, SIX2, XRCC5, ENPP5, ZFHX4, SCRN3, CST6, UBE3A, KLF3, TMEM123, EIF4EBP2, PPP1R7, PLIN5, FABP4, CASKIN2, JAK1, DTNA, PLPP3,
SLC16A3, RNF146, VTN, KANK3, SASH1, FLYWCH1, CISH, MAPK9, PCSK6, KCNAB1, LPIN1, ROCK2, GSTM2, WNT4, OAS1, GGPS1, MACROD2, DCUN1D1, MARCKS, NR2F6, CD82, IFI27, SMAD3, H6PD, ELMOD3,
XDH, ATXN2, SRGN, SPTAN1, ANKRD28, BTBD3, CREBRF, EHD2, CAT, PLTP, DENND4C, GPRC5C, ELK3, KCNJ8, YWHAQ, TMEM209, TCIM, TESK1, ULK1, PTK2, HSD17B11, PDCD6IP, TRIP12, SLIT3, ALG3,
POLK, ECHDC1, LIPE, TMEM143, SRSF6, HSD17B4, ICAM2, PKDCC, IGFBP5, EBF3, KCNB1, HLA-DQA1, GSTM5, MTAP, SERF1A, H2AZ1, BDH1, ZNF467, GDPD5, RAN, TECPR1, PABIR1, RASA1, SMS, SOX17,
SREBF1, MYH11, HIF3A, AQP7B, C3, EXOC6, C2CD2, ACVR2A, CEBPA, RETN, ACP5, IDH3A, PECAM1, MMD, GSTZ1, GRINA, ELAVL1, ANXA3, ATXN7L1, KRABD3, LRG1, LGALS9C, KANSL1, CSF1, DDX5,
TMEM37, AURKA, DTYMK, PARP6, JPT1, CALM2, PALMD, BACE1, NUDT4, SERBP1, CALM3, NAP1L1, SEMA7A, GART, HOXA10, KERA, TMEM135, LAMA4, PALM2AKAP2, LACTB2, GDAP1, CEP350, IGHA2, CCNE2, PPAT,
PDE4A, CFD, HMG20A, SUB1, SLC28A2, SERP1, MCCC1, ATP6V1B2, KIF2A, MYL9, PDE7A, TMCC2, PCMTD1, CDC50A, IGHA1, AAK1, SLC41A3, NID1, FBLN5, ABCB1, SNX10, NACC2, PODXL, HLF, SON,
PHF20L1, ABCA1, SERPINF1, UCP3, SCP2, LRRC20, STEAP4, KCTD12, NDRG1, CASP12, MLXIPL, RXRA, QSER1, BMP1, SCARA5, PCM1, MVB12B, FBXL14, TRIB2, NCOA1, PLP1, NPR3, SLC15A5, F3, UBR3,
TMT1A, PDRG1, CPEB1, PLEKHB1, MPZ, IL6ST, PSMF1, STYX, GPX3, FUNDC1, TBL1Y, PLA2G6, IFI27L2, NR1H2, CRHR2, HSPA4, HEXD, HOXC6, ERGIC2, GNA12, CHST1, ORMDL3, TIMP4, TPM1, GPCPD1,
PLEKHA2, RSRC1, EBF2, PRKAG2, PACS2, ZAP70, FUNDC2, SNCG, CYB5A, BPNT2, SLC43A3, NPL, ATP2A2, ISOC1, TIA1, HBA1, EPB41L2, PTGER3, CYFIP1, MBD1, RGS5, AMD1, TNFAIP2, ADI1, EPB41,
GPR155, NOLC1, RNF11, PHKA1, RBL2, PRKACB, LASP1, LATS2, RETSAT, HIPK2, ADAMTS1, UBE2I, PFKFB3, GPATCH8, GBP2, CAMK2A, MATR3, TTC7B, ACOX1, TOMM70, GPT2, COPS2, TXNL1, CP, RFLNB,
GNG12, CALD1, CNOT7, CAVIN2, JADE1, AK3, ARFGAP2, FAM43A, CLDN5, MMAB, CMTM6, NARF, CALCRL, PPP3CC, RIPOR2, SHANK3, PCNX1, PEX11A, RMDN1, IDE, PRXL2A, TSPAN12, ITGB5, PLAGL1, USP34,
NAA15, KIF1C, DDHD2, FLT1, DNAJB2, ATP6V0A1, FAM89B, TBL1X, SAV1, GBP3, ARL4A, NOTCH3, N4BP2L1, SSX2IP, CSHL1, MGST1, GH2, HBA2, CD36, GPR146, GID4, LIN7C, IQSEC1, TF, SLC37A4,
ADGRL4, AKAP12, TGOLN2, ZNFX1, CEPT1, VASP, ZNF654, GSTM1, MIOS, TXNIP, CXCL12, THBD, SMC4, SH3KBP1, CLK3, CHM, GNPTAB, P4HA2, S1PR1, NPHP3, TOP1, ARAP3, PMEPA1, GPD1, VAMP7,
BNIP3L, SLC24A3, ADCY9, REV3L, CBFB, SLC25A36, ITSN1, APCDD1, TMOD3, SF1, PPP4R2, ALAD, NDRG3, THUMPD3, BRIX1, ZNF274, REEP1, AEBP1, CIB2, ZNF280D, WTAP, TSPAN14, NCOA4, PTP4A1, SLC2A3,
GSTM4, OSTF1, TEK, DRAM1, CYP2E1, PRKCE, SNRPD3, PDLIM7, ITSN2, ACYP1, PLA2G7, ACTC1, AMOTL2, PDE4B, UBR1, TNS2, PROCR, SLC25A52, ATP13A3, B2M, SLC25A51, G3BP1, SH3BGRL3, LRP6, ACTN1,
MACIR, GNAI1, CHP1, CD74, KCNK2, DNAJC27, ADIPOQ, LDHB, PCYOX1, CCNK, LTBP3, SEMA3C, TMEM100, RARRES2, KMT5A, PDLIM5, MYLK, LBR, ORC4, KPNA4, TAPBP, AKIRIN1, FAM131A, ZFHX3, EBF1,
DDIT4L, CLEC14A, CSH2, MED22, ELOVL5, ABCC5, IFI27L1, PJA1, PCBP4, TTF1, SCARB1, GUCY1B1, TMEM267, HLA-DQA2, APOD, RPS6KB1, NRP1, MAU2, MMUT, NUS1, FLNB, CBX3, MGLL, RAB21, TMCC3,
OGN, HOXC8, STRBP, LOX, CDH4, ARL3, CRIM1, TMPO, MCAM, ANGPTL4, ETS1, HTRA1, ITFG1, CBR1, SLC60A2, SLC2A14, RXRG, UCKL1, FIP1L1, MED12, PCBP2, ST7L, MYO1C, SEL1L, ITM2C,
BTG1, SLC1A5, DCPH1, GPD2, PC, ITPRID2, ENO1, VPS35L, LIFR, LTA4H, CALM1, SORT1, UTP6, DKK3, ZNRF2, CDKN2C, CELF1, MYLIP, SCPEP1, CCNL2, PLAAT3, TASP1, AHR, VLDLR, FADS1,
PI16, ZWINT
